Gene set: Indacaterol (maleate)_RPMI-7951
Species: Homo sapiens
Database: Harmonizome dataset Tahoe Therapeutics Tahoe 100M Perturbation Atlas
Description: Indacaterol (maleate) perturbation in RPMI-7951 cell line (Tahoe Therapeutics)
Set type: drug perturbation
Association: gene-drug perturbation associations by differential expression of gene following drug perturbation
Measurement: gene expression by RNA-seq

Increased expression (100):
B2M, COL1A1, SPARC, HLA-B, PCBP3, CD109, PPP1R15A, IGFBP3, COL1A2, COL6A1, ITPR1, MEF2A, JARID2, AGAP1, COPA, MMP12, COL5A1, IFI6, PLOD2, CXCL8, VEGFA, AKAP12, HIVEP2, BNIP3, INHBA,
ATP13A3, P4HA1, FMNL2, CDH13, COL5A3, XPO1, SPOCK1, ENO2, ABCA1, CADM1, TMEM178B, UBA6, ZNF148, RSAD2, HIF1A, IGFBP5, LRRFIP1, FNIP1, NAV1, BIRC6, SCD, PFKFB4, HSP90AB1, DST, IGF2BP2,
EIF2AK2, PLEKHA4, PDIA6, SETD5, MSN, HLA-A, TGFBI, P4HA2, BNIP3L, ARL4C, MYH9, PALM2AKAP2, BCLAF1, GRB10, COL6A2, RYBP, SUCO, KDM3A, ITSN2, RAI14, INSIG2, RICTOR, COL4A1, NFAT5, ADAMTS6,
ETS1, TMF1, KDM6A, TOP2B, SMG1, SERPINE1, UBA2, CUX1, CEMIP, NGLY1, PITPNC1, BRD2, UBE2E2, SEC23A, RAB8B, HELZ, HNRNPDL, ASXL1, OGT, PEAK1, CLIP2, RND3, ABL2, LIMS1, EML5

Decreased expression (100):
- GAPDH (glyceraldehyde-3-phosphate dehydrogenase)
- FN1 (fibronectin 1)
- VIM (vimentin)
- NDRG1 (N-myc downstream regulated 1)
- HSPA5 (heat shock protein family A (Hsp70) member 5)
- CD44 (CD44 molecule (IN blood group))
- ITGB1 (integrin subunit beta 1)
- DCBLD2 (discoidin, CUB and LCCL domain containing 2)
- TIMP3 (TIMP metallopeptidase inhibitor 3)
- LOC112694756 (uncharaterized LOC112694756)
- POTEF (POTE ankyrin domain family member F)
- PSD3 (pleckstrin and Sec7 domain containing 3)
- SMC4 (structural maintenance of chromosomes 4)
- HNRNPA2B1 (heterogeneous nuclear ribonucleoprotein A2/B1)
- MT2A (metallothionein 2A)
- NAMPT (nicotinamide phosphoribosyltransferase)
- ICAM1 (intercellular adhesion molecule 1)
- RAD21 (RAD21 cohesin complex component)
- RPLP1 (ribosomal protein lateral stalk subunit P1)
- LDHA (lactate dehydrogenase A)
- STC1 (stanniocalcin 1)
- STAT1 (signal transducer and activator of transcription 1)
- ANXA2 (annexin A2)
- PKM (pyruvate kinase M1/2)
- CENPF (centromere protein F)
- RRBP1 (ribosome binding protein 1)
- ZBTB20 (zinc finger and BTB domain containing 20)
- TPM1 (tropomyosin 1)
- CDCP1 (CUB domain containing protein 1)
- ASPM (assembly factor for spindle microtubules)
- PHC2 (polyhomeotic homolog 2)
- CENPE (centromere protein E)
- AHNAK (AHNAK nucleoprotein)
- H1-0 (H1.0 linker histone)
- GNAS (GNAS complex locus)
- HSP90AA1 (heat shock protein 90 alpha family class A member 1)
- ARF1 (ARF GTPase 1)
- TUBB (tubulin beta class I)
- AFAP1 (actin filament associated protein 1)
- PTPN14 (protein tyrosine phosphatase non-receptor type 14)
- NAV2 (neuron navigator 2)
- FRMD4A (FERM domain containing 4A)
- FKBP1A (FKBP prolyl isomerase 1A)
- MMP14 (matrix metallopeptidase 14)
- IFI16 (interferon gamma inducible protein 16)
- HMGB1 (high mobility group box 1)
- TOP2A (DNA topoisomerase II alpha)
- S100A6 (S100 calcium binding protein A6)
- RPS8 (ribosomal protein S8)
- ZNF292 (zinc finger protein 292)
- MKI67 (marker of proliferation Ki-67)
- LGALS1 (galectin 1)
- FHIT (fragile histidine triad diadenosine triphosphatase)
- NRIP1 (nuclear receptor interacting protein 1)
- FAM20C (FAM20C golgi associated secretory pathway kinase)
- HM13 (histocompatibility minor 13)
- TPX2 (TPX2 microtubule nucleation factor)
- RTN4 (reticulon 4)
- HDLBP (high density lipoprotein binding protein)
- DIAPH3 (diaphanous related formin 3)
- TPI1 (triosephosphate isomerase 1)
- TPT1 (tumor protein, translationally-controlled 1)
- NUCKS1 (nuclear casein kinase and cyclin dependent kinase substrate 1)
- TAGLN2 (transgelin 2)
- YWHAQ (tyrosine 3-monooxygenase/tryptophan 5-monooxygenase activation protein theta)
- ACTN4 (actinin alpha 4)
- MBD5 (methyl-CpG binding domain protein 5)
- SMAD3 (SMAD family member 3)
- WWTR1 (WW domain containing transcription regulator 1)
- RPS19 (ribosomal protein S19)
- RPL35A (ribosomal protein L35a)
- SCLT1 (sodium channel and clathrin linker 1)
- KLF6 (KLF transcription factor 6)
- MORF4L2 (mortality factor 4 like 2)
- BZW1 (basic leucine zipper and W2 domains 1)
- NPAS2 (neuronal PAS domain protein 2)
- DPYSL3 (dihydropyrimidinase like 3)
- TP63 (tumor protein p63)
- MCTP2 (multiple C2 and transmembrane domain containing 2)
- ARL6IP1 (ARL6 interacting reticulophagy regulator 1)
- TFPI2 (tissue factor pathway inhibitor 2)
- THBS1 (thrombospondin 1)
- PHLDA1 (pleckstrin homology like domain family A member 1)
- HMGB2 (high mobility group box 2)
- PDIA3 (protein disulfide isomerase family A member 3)
- DDX60L (DExD/H-box 60 like)
- BRWD3 (bromodomain and WD repeat domain containing 3)
- MX2 (MX dynamin like GTPase 2)
- HMGA1 (high mobility group AT-hook 1)
- PRNP (prion protein (Kanno blood group))
- P4HB (prolyl 4-hydroxylase subunit beta)
- TEAD1 (TEA domain transcription factor 1)
- YBX1 (Y-box binding protein 1)
- ETV5 (ETS variant transcription factor 5)
- AOPEP (aminopeptidase O (putative))
- YWHAZ (tyrosine 3-monooxygenase/tryptophan 5-monooxygenase activation protein zeta)
- AFDN (afadin, adherens junction formation factor)
- PARP4 (poly(ADP-ribose) polymerase family member 4)
- CDKN2A (cyclin dependent kinase inhibitor 2A)
- SDCBP (syndecan binding protein)
